Organism: Homo sapiens
Source: Harmonizome dataset Tahoe Therapeutics Tahoe 100M Perturbation Atlas
Set type: drug perturbation
Association: gene-drug perturbation associations by differential expression of gene following drug perturbation
Measurement: gene expression by RNA-seq

Increased expression (100):
ERO1A, SYNE2, GBP2, RNF213, FAM13A, TNFAIP2, APOL1, APOL2, CD47, PARP14, CFB, FTH1, IRAK3, BIRC3, HNRNPA1, ARRDC3, MX1, IFIT2, MYOF, HIF1A, CP, TSC22D2, STAT3, B2M, DPYD,
P4HA1, SOD2, ELF3, MUC4, ADAM9, FGB, KMT2E, PPP1R15A, LYN, ADM, IFIT3, PCBP2, FNDC3B, PABPC1, PROM1, MYH9, PTPRR, FHIP1A, TOP2A, GALNT2, ENO1, HSP90AB1, RIPK2, LGALS3, CLIP4,
TNIP1, SCD, ANXA4, GCLC, CCNY, HELZ, TFG, TMEM123, IFIT1, GBP1, WARS1, ADAR, HNRNPA2B1, TXNIP, PDGFC, PDZD8, EPAS1, GBP4, CALR, WWC1, SPATS2L, WSB1, MTUS1, STAT1, EEF1A1,
RBPJ, STC2, KYNU, DDIT4, AFF1, DAPK1, OPTN, GCNT2, BRD2, NFKBIA, DYRK1A, PPP2R2A, LIFR, EGLN1, TXNRD1, EIF2AK2, FBXL5, TBL1XR1, HILPDA, HNRNPU, BBX, FXR1, YTHDC1, APOL6, MUC16

Decreased expression (100):
- TMSB10 (thymosin beta 10)
- ITGA2 (integrin subunit alpha 2)
- LAMB3 (laminin subunit beta 3)
- CD55 (CD55 molecule (Cromer blood group))
- MT2A (metallothionein 2A)
- EFNA5 (ephrin A5)
- AKAP12 (A-kinase anchoring protein 12)
- SAMD4A (sterile alpha motif domain containing 4A)
- DCBLD2 (discoidin, CUB and LCCL domain containing 2)
- FUT8 (fucosyltransferase 8)
- PTPN12 (protein tyrosine phosphatase non-receptor type 12)
- LAMC2 (laminin subunit gamma 2)
- ASPH (aspartate beta-hydroxylase)
- ERRFI1 (ERBB receptor feedback inhibitor 1)
- GAPDH (glyceraldehyde-3-phosphate dehydrogenase)
- LAMA4 (laminin subunit alpha 4)
- ACTG1 (actin gamma 1)
- PITPNC1 (phosphatidylinositol transfer protein cytoplasmic 1)
- SEMA3A (semaphorin 3A)
- ITGA6 (integrin subunit alpha 6)
- ARHGAP5 (Rho GTPase activating protein 5)
- PARD3 (par-3 family cell polarity regulator)
- BACE2 (beta-secretase 2)
- SEMA4B (semaphorin 4B)
- TOP1 (DNA topoisomerase I)
- TMSB4X (thymosin beta 4 X-linked)
- BCAR3 (BCAR3 adaptor protein, NSP family member)
- NDRG1 (N-myc downstream regulated 1)
- AKAP13 (A-kinase anchoring protein 13)
- HMGA1 (high mobility group AT-hook 1)
- RTN4 (reticulon 4)
- BCL2L1 (BCL2 like 1)
- FAM3C (FAM3 metabolism regulating signaling molecule C)
- S100A6 (S100 calcium binding protein A6)
- CDCP1 (CUB domain containing protein 1)
- EGR1 (early growth response 1)
- EIF1 (eukaryotic translation initiation factor 1)
- LRRFIP1 (LRR binding FLII interacting protein 1)
- NFAT5 (nuclear factor of activated T cells 5)
- F3 (coagulation factor III, tissue factor)
- VIM (vimentin)
- RAB7A (RAB7A, member RAS oncogene family)
- FLNB (filamin B)
- MACF1 (microtubule actin crosslinking factor 1)
- HPCAL1 (hippocalcin like 1)
- TM4SF1 (transmembrane 4 L six family member 1)
- ANTXR2 (ANTXR cell adhesion molecule 2)
- WWTR1 (WW domain containing transcription regulator 1)
- PATJ (PATJ crumbs cell polarity complex component)
- KRT19 (keratin 19)
- CAMK1D (calcium/calmodulin dependent protein kinase ID)
- RPLP1 (ribosomal protein lateral stalk subunit P1)
- MCTP1 (multiple C2 and transmembrane domain containing 1)
- HMGA2 (high mobility group AT-hook 2)
- LMO7 (LIM domain 7)
- ITGB1 (integrin subunit beta 1)
- ELL2 (elongation factor for RNA polymerase II 2)
- SLC5A3 (solute carrier family 5 member 3)
- SH3KBP1 (SH3 domain containing kinase binding protein 1)
- LOC112694756 (uncharaterized LOC112694756)
- IGFBP3 (insulin like growth factor binding protein 3)
- MCL1 (MCL1 apoptosis regulator, BCL2 family member)
- SMYD3 (SET and MYND domain containing 3)
- S100A10 (S100 calcium binding protein A10)
- ALCAM (activated leukocyte cell adhesion molecule)
- CEMIP (cell migration inducing hyaluronidase 1)
- NPAS2 (neuronal PAS domain protein 2)
- CXCL8 (C-X-C motif chemokine ligand 8)
- KIF13B (kinesin family member 13B)
- ARPC2 (actin related protein 2/3 complex subunit 2)
- MYO1E (myosin IE)
- TPM4 (tropomyosin 4)
- AHNAK (AHNAK nucleoprotein)
- ITGA3 (integrin subunit alpha 3)
- HLA-B (major histocompatibility complex, class I, B)
- DOCK5 (dedicator of cytokinesis 5)
- ITGA1 (integrin subunit alpha 1)
- VCL (vinculin)
- POTEF (POTE ankyrin domain family member F)
- BLZF1 (basic leucine zipper nuclear factor 1)
- NRP1 (neuropilin 1)
- RASA2 (RAS p21 protein activator 2)
- PRKCA (protein kinase C alpha)
- GNB1 (G protein subunit beta 1)
- EZR (ezrin)
- GRB10 (growth factor receptor bound protein 10)
- AREG (amphiregulin)
- RPS6KA5 (ribosomal protein S6 kinase A5)
- ACTN1 (actinin alpha 1)
- PLAU (plasminogen activator, urokinase)
- AHNAK2 (AHNAK nucleoprotein 2)
- ANXA2 (annexin A2)
- CALM1 (calmodulin 1)
- OSMR (oncostatin M receptor)
- SIPA1L3 (signal induced proliferation associated 1 like 3)
- ITPRID2 (ITPR interacting domain containing 2)
- NPC1 (NPC intracellular cholesterol transporter 1)
- BZW1 (basic leucine zipper and W2 domains 1)
- INPP4B (inositol polyphosphate-4-phosphatase type II B)
- PPARD (peroxisome proliferator activated receptor delta)

Gene set: Trametinib (DMSO_CFPAC-1
Trametinib (DMSO perturbation in CFPAC-1 cell line (Tahoe Therapeutics)
